CPC016 NPC 24H-trichostatin a-10.0
Homo sapiens, Enrichr library LINCS L1000 Chem Pert

Set type: genes differentially expressed after treatment with a drug or compound
Resource: https://clue.io/

Up-regulated or higher (149):
AOC3, PSG1, ADM, ZNF821, HUS1, COPZ1, NCR3, SOS2, LAP3, ETF1, ASB4, F13B, RIPOR1, TFCP2, CTSL, JAK3, ACAA2, MAP2K2, HNRNPH2, C2CD3, ECEL1, CPNE3, C1QA, BTF3P11, PLXND1,
C9ORF38, NOL3, NFKB2, CCT6A, MTMR7, GOLGA1, DNAJC7, SHTN1, ADIPOR1, HADHA, FBXO24, CPED1, SMC1A, GSTA4, CD163, ADARB1, ASRGL1, NPEPL1, NRSN2, CLDN15, NPY, CA5BP1, NBR1, CDK10, SPINK2,
NUDT9, GHR, CYP51A1, PMEPA1, MT1G, APBA1, AOX1, TBC1D9B, NPPB, NSUN5, REEP4, NUDT21, DTNA, AKR1C2, ERG, MAP3K4, CALM1, MEIS3P1, GTSE1, CMPK1, CDYL, BMP15, DLGAP4, ATP6V0E1, ARHGAP11A,
BZW1, CREBL2, ARMC1, MBOAT7, DPF2, GLE1, CHMP6, TOR1A, WSB2, KCNMA1, GSC2, AKR1C3, EMG1, DR1, DLEC1, COL18A1, ABHD2, CCKBR, ATOSB, DMWD, CDKN2A, AKAP9, ADAP1, ABCC6, UGGT1,
BGN, PKLR, NPAS1, NRTN, TXNDC9, GLRX5, ARHGDIA, RASGRF1, AAGAB, ARFGAP1, ARID4B, TCP10L3, RPA1, SKIC8, NR0B2, AP1M2, MINDY1, CLEC16A, SLC14A2, PAX8, EPHA3, ASPN, PLEKHM1, ACAT2, RREB1,
EPOR, CACNA1D, WNT7A, CTSS, RETREG2, NRXN2, CACNB2, ASMTL, CREB3L1, SLC5A6, PIGF, MELK, BMP10, ADAM17, NR0B1, ETV2, NPRL3, EDA2R, GAPDH, SERPINB13, C1QB, ALOX5AP, CDC40, XK

Down-regulated or lower (185):
APRT AJAP1 EIF5A CADM4 HFE GPAA1 ETAA1 PPP1R13B ADAM28 ALDH1A3 FBLN1 DMC1 BMP1 ETHE1 CRYBB2P1 POP4 KCNA6 RPL39L ANK1 CALB2 AMACR ANAPC5 EIF1AX CCNT2 ESYT1
SRC ATP5MJ BAZ2A ADCK2 CSGALNACT2 B3GALT1 SGF29 FBXW4 CBL DCUN1D4 ADCY2 ACSF2 AASDHPPT CDC42BPA TIMP3 ARID5B BRF2 ILK CLN3 ADGRE5 GAPVD1 CACYBP KIF20B ATP8B2 FXR1
GTF2H5 DNAJC9 FASTKD1 MSH6 TPD52L2 CNOT6 ARHGAP33 METRN ICA1 NUCB1 CRK UBE3B HOXB8 CR2 KIF1C CBFA2T2 NPR2 PLSCR1 EPS8 SLC25A16 GNB5 COL11A1 CRYZ FOXD2 C6orf47
LBR BET1 AKR1C1 CILP ITIH4 CASP3 HNRNPA3 HLA-DQB1 ECPAS COCH PIGB CRYBB1 C1orf56 GINS1 YME1L1 CALR HAX1 COPE EEA1 ASGR2 RITA1 CDK16 ID4 CAPN3 IGF1R
ADARB1 CALU HCFC2 ALPL NRIP3 CNTFR CYP1A1 NR2F6 H2BC12 FRMPD4 ANK2 GFPT1 CDC25B ABCC3 ACTR5 PGRMC1 CAND2 CCDC170 EPAS1 EYA2 SEC22B FERMT2 MFNG CCNP MTFR1
GABRR2 NAV2 FOLH1 GAPDH BLCAP EIF3G ARHGAP32 ACSL5 TMCO1 DCAF11 FAM162A KIAA0319L GLOD4 AICDA CAMSAP1 HBB RAB27A GM2A COL16A1 CCR1 ECE2 AKT1 ID3 RADX EFCAB11
EAF2 CRIPT CREB1 MEST CLEC7A COLEC11 APPBP2 CDKN2D DCAF8 BHLHE40 ALDH6A1 CDHR1 FGA CHL1 ELAC2 VCL DKK3 NOX4 CLINT1 CRISP3 CFLAR RUVBL1 CPLANE1 TBC1D9 LINC00574
CLCA1 HSD17B11 PPP2R5D CALY STAMBP C1QBP BAHD1 KIR3DL1 CALM1 CPSF7
